# LENALIDOMIDE

Organism: Homo sapiens
Source: PTMsigDB
Category: sites that change under a drug in P100 assays

Proteins with sites that go up (5):
- AHNAK (AHNAK nucleoprotein): S3426 up
- ALS2 (alsin Rho guanine nucleotide exchange factor ALS2): S483 up
- RBM14 (RNA binding motif protein 14): S618 up
- RPS6 (ribosomal protein S6): S235 up
- RPL12 (ribosomal protein L12): S38 up

Proteins with sites that go down (5):
- EIF4A3 (eukaryotic translation initiation factor 4A3): S12 down
- FAM76B (family with sequence similarity 76 member B): S193 down
- PRRC2C (proline rich coiled-coil 2C): T2673 down
- RBBP6 (RB binding protein 6, ubiquitin ligase): S1179 down
- TMPO (thymopoietin): S306 down
